Gene list: LJP009 HT29 24H-tanespimycin-10
Species: Homo sapiens
Database: Enrichr library LINCS L1000 Chem Pert
Set type: genes differentially expressed after treatment with a drug or compound
Resource: https://clue.io/

Up-regulated or higher (179):
ABAT, ABHD4, ACBD3, ACKR3, ADCY9, AFF1, AMACR, ANKMY2, ANPEP, AOC1, APLP2, ARID4B, ARMCX1, ASCL1, ATP6V0E1, ATP9A, AZU1, BAG3, BASP1, BAZ2B, BCL6, BEX1, BRD8, BTN3A2, CANX,
CAPG, CAPN6, CBLB, CCNG2, CDH1, CDK19, CEBPA, CES1, CLPX, CLU, CPM, CTSA, CTSL, CYP2B7P, DAZAP2, DYNLRB1, ELANE, ENPP2, ENTPD4, EPHX1, ERBB2, ERBB3, ERGIC3, EYA2, FAM13B,
FBN2, FGFR2, FLRT3, FOXO4, FXR1, FZD2, GABARAPL1, GADD45B, GLI2, GLRX, GNS, GPR137B, GPX3, GRN, GULP1, HBP1, HECA, HLA-B, HLA-E, HMOX1, HSD17B11, HSP90B1, HSPA1A, HSPB1, HSPH1,
HTATIP2, IDH1, IGBP1, IGF1R, IL1R2, IL6R, ITFG1, KCNK1, KIF5C, KLHL24, LAMA3, LAMP1, LAMP2, LAMP5, LXN, MAGED2, MAOA, MAP1LC3B, MFAP5, MICAL1, MINDY1, MSLN, MSMB, MT1F, MTF2,
MUC5B, MVP, MXI1, NAV2, NEDD4L, NEFH, NEFL, NET1, NEU1, NFIL3, NINL, NPC2, NPY, NUCB2, NUPR1, P4HA2, PBXIP1, PCSK1N, PDCD4, PDIA3, PENK, PHACTR2, PHYH, PIR, PLPP3,
PNMA8A, PROM1, PRUNE2, PSAP, PTPRF, QPRT, RARRES1, RETREG1, RETREG2, SCPEP1, SELENBP1, SELENOP, SERINC5, SERPINA3, SFRP1, SGK1, SH3BGRL, SHROOM2, SIDT2, SLC26A2, SLC2A3, SLC44A4, SLC5A3, SLC6A14, SLPI,
SNAP25, SNHG32, SOX4, SQSTM1, ST13, SYNE2, SYT1, TACC2, TACSTD2, TAX1BP1, TENT5A, TFPI, TNFSF10, TOX3, TPP1, TSC22D3, TSPAN8, TSPYL5, UCP2, UGDH, USP3, VDAC1, VIM, WASL, WDTC1,
WFDC2, WLS, YPEL5, ZNF91

Down-regulated or lower (121):
NOLC1 SRSF7 RRS1 DUSP6 GLS TMEM109 CEMIP PXMP2 ID1 RAB20 CAVIN1 COL3A1 PHLDA1 CDCA4 GINS2 TMEM158 FXYD5 SHC1 GJA1 COL1A2 CPE CAD NME1 BOP1 CDC45
S100A9 DKC1 SEPTIN11 LOXL1 TNFRSF12A PLEKHJ1 SPRR1A GART SPRR3 SCGB1D2 EXOSC5 FABP5 EFEMP1 GATA2 BCAT1 MYC ANXA1 PPAT CAV1 EZH2 PCNA IER3 ARHGDIA S100A8 TRAP1
EFNB2 RANBP1 EIF1AX PRIM1 POLE DPH2 TRIB1 RCAN1 SLC5A6 WDR43 DUSP4 SERPINE2 NUP210 TNC ASPN S100A7 ODC1 SRM POSTN SCGB2A2 GAL EMP1 PNO1 XIST TRIM14
RIOX2 AKR1B10 TLCD3A IFRD2 CD34 PLS3 NOP56 THBS2 DUSP7 MCM2 ELOVL6 CCDC85B POLR1G PRPF4 CXCL12 FKBP11 ITGB1BP1 TIPARP MCM6 SFN AK4 DKK1 PAICS METTL3 SERPINB5
MMD GRWD1 PDLIM1 AREG TFPI2 TLR4 CKLF CDC42 EREG DDX21 SPEN DTL ASNS TFRC LPAR1 MRTO4 ACTA2 ALDH1A3 FST CTNNAL1 MCM4
